Organism: Homo sapiens
Source: Harmonizome dataset Carcinogenome Chemical Perturbation Carcinogenicity Signatures
Set type: small molecule perturbation
Association: gene-small molecule perturbation associations by differential expression of gene following small molecule perturbation
Measurement: gene expression by L1000 assay

Increased expression (68):
MTHFD2 PHGDH PYCR1 PCK2 GARS1 AARS1 PSAT1 SLC1A4 XPOT ASNS GSTM2 FBXO7 EIF4EBP1 EPRS1 BUD31 ATF4 GCC1 SLC1A5 LOXL1 SRC STUB1 TWF2 CARS1 IFT88 DNTT
NUP205 SLC7A11 NUP133 GSTT1 ERP29 MARS1 SLC3A2 CGREF1 SLC9A1 SERPING1 RBBP8 NUCB2 RAD54L2 NCOA6 TRMT5 DHDDS GFUS IGF2BP2 MYO5C TMEM160 MAP3K1 TRIB3 NARS1 COG5 GSTK1
PLD2 FIS1 TNRC6B IARS1 ZWILCH PACSIN3 MCRS1 CYREN TIMM22 DPM2 SLC31A1 PRB4 ATP1B2 GRB10 MPST SLC35F6 MRPL30 SYNE3

Decreased expression (81):
DNAJA3, S100A8, SLC25A46, ITFG1, KIF20A, PUF60, HMG20B, TIMM9, DNTTIP2, SGK1, BASP1, TUBA4A, DCK, HS2ST1, ARID4B, PHKA1, HMGCR, INSIG1, MSMO1, GTF2B, TYRP1, MGRN1, GDF15, PSMD7, FEM1C,
TAF7, EGLN1, TLCD3A, MFSD12, CASP8AP2, NPTX1, TRIM21, EPPK1, DNAJA2, RRAGB, GSTT2B, ICE1, SLC5A3, EMP2, CLEC16A, GRAMD2B, LIFR, PSMB10, MARCKSL1, FZD6, CCL17, ANKRD26, RAB33A, ZNF267, BTN2A1,
ATP7A, SLC35A1, SPDL1, CCT5, GCC2, ARID4A, MCOLN3, RGS18, OSTM1, LORICRIN, JAG2, AADAC, CCN3, POF1B, LCE2B, PDE2A, NSDHL, GSPT2, TPGS1, KRT14, RIPPLY2-CYB5R4, UBE2Q1, CDC42EP3, DHCR24, PIGK,
SCYL3, SERPINB2, TRMT13, CCNL1, HMGCS1, MSTN

Gene list: CRCGN017_MCF10A.WT.HP_24H:J08
oxytetracycline.hcl 33.27 um perturbation at 24 h in MCF10A.WT.HP (Carcinogenome)
